# Markers Of Substantia Innominata In Basal Forebrain PMID22996553

Organism: Homo sapiens
Source: Enrichr library HDSigDB Human 2021
Set type: gene signatures collected for Huntington's disease research
Resource: https://www.hdinhd.org/

Genes (29):
- ADORA2A (adenosine A2a receptor)
- BATF3 (basic leucine zipper ATF-like transcription factor 3)
- BSPRY (B-box and SPRY domain containing)
- CALB1 (calbindin 1)
- CRYM (crystallin mu)
- FGF13 (fibroblast growth factor 13)
- GPR149 (G protein-coupled receptor 149)
- GPR6 (G protein-coupled receptor 6)
- GPR88 (G protein-coupled receptor 88)
- HPCA (hippocalcin)
- HSPB3 (heat shock protein family B (small) member 3)
- LAMP5 (lysosome associated membrane protein 5)
- MME (membrane metalloendopeptidase)
- MMP1 (matrix metallopeptidase 1)
- PCP4 (Purkinje cell protein 4)
- PDE10A (phosphodiesterase 10A)
- PDE1B (phosphodiesterase 1B)
- PDYN (prodynorphin)
- PLA2G3 (phospholipase A2 group III)
- RGS9 (regulator of G protein signaling 9)
- ROBO2 (roundabout guidance receptor 2)
- SAG (S-antigen visual arrestin)
- SBSN (suprabasin)
- SEMA3E (semaphorin 3E)
- SLC17A8 (solute carrier family 17 member 8)
- SLC18A3 (solute carrier family 18 member A3)
- SLC35D3 (solute carrier family 35 member D3)
- SYNDIG1L (synapse differentiation inducing 1 like)
- TAC1 (tachykinin precursor 1)

Study: PMID:22996553
